# LJP007 A375 24H-HG-14-8-02-10

Organism: Homo sapiens
Source: Enrichr library LINCS L1000 Chem Pert
Set type: genes differentially expressed after treatment with a drug or compound
Resource: https://clue.io/

Up-regulated or higher (182):
ACACA, AGA, ALDOA, ALDOC, AOC1, ATF3, ATF4, AVPI1, BAX, BEX1, BEX4, BHLHE40, BIRC3, BNIP3L, BTG2, C14orf132, CBLB, CCND2, CCNG2, CD55, CDKN1A, CEACAM6, CHIC2, CHMP1B, CKB,
CLCN3, COL11A1, COL21A1, CREBL2, CRELD2, CRISPLD2, CSTB, CTSE, CYP51A1, DAB2, DBI, DDB2, DDX17, DHCR24, DHCR7, DMBT1, DNAJB2, DUSP10, DUSP4, EBP, ENO2, EPB41L3, ERG28, ETS2, FADS1,
FADS2, FAM50A, FASN, FAT1, FDFT1, FDPS, FGFR2, FGG, FLRT3, FNBP1, FXYD3, FZD5, GABARAPL1, GATA6, GGA1, GM2A, GOLGA8B, GPR137B, GPX2, GSTA4, H1-0, H2BC5, HLA-DQA1, HMGCR, HMGCS1,
HMOX1, HSD17B7, HSPB8, IDH1, IDI1, IDS, IL24, INSIG1, IRS2, ITPRID2, JAG1, KCNJ16, KDM5B, KLK11, KRT14, LDLR, LGALS4, LPIN1, LSS, MAF, MAGEA12, MAGEA3, MAGEA6, MAGED1, MAOA,
MAP1LC3B, MDM2, ME1, MID1, MINDY1, MSMO1, MVP, MXI1, MXRA5, NAV2, NEAT1, NEFH, NEU1, NFKBIA, NIPSNAP1, NRIP1, NSDHL, NUPR1, ORAI3, P4HA2, PAPSS2, PDIA3, PEG10, PGGHG, PIR,
PLEKHA5, PRAF2, PRNP, PTP4A1, QPCT, RETREG1, RETREG2, RHOV, RNF128, RNMT, RPS27L, RRAGC, S100P, SC5D, SCD, SCNN1A, SERPINB9, SFTPA2, SFTPB, SFTPC, SFTPD, SIDT2, SLC16A6, SLC19A2, SLC1A4,
SLC2A3, SLC35E3, SLC67A1, SLC6A8, SMPDL3A, SPP1, SQLE, SQSTM1, SREBF1, SREBF2, SRPX, STK26, STXBP1, SULF1, SULT1A1, SULT1C2, SVIL, TCEAL4, TENT5A, TIPARP, TM7SF2, TNS1, TPP1, TST, VAT1,
WBP2, WDR13, WDR45, WDTC1, WFDC1, WIPI1, ZMAT3

Down-regulated or lower (183):
KRT5, DPT, PLK1, S100A9, NR2F2, BUB1, MCM4, H4C3, GPR88, PRC1, PCLAF, IGFBP7, PBK, SPC25, HMGB1, DEK, SCGB1D2, TMPO, C7, MELK, DTL, SCGB2A2, CDC6, TOP2A, STMN1,
MAL, NCAPG2, LOC100505650, SMC2, RACGAP1, GINS1, CDK1, ZNF22, KRT7, CCNE2, TGFBR2, NDC1, CEP55, ATAD2, DONSON, KIF20A, DNAJC9, ELAVL1, ZWILCH, TIPIN, FCER1A, RRM1, IFRD2, RFC4, H2AC8,
NEK2, SMC4, RAD54B, TDO2, PIMREG, SFRP1, RNASEH2A, NFIB, SHCBP1, GGH, KIF15, BIRC5, HMMR, NOLC1, CENPA, MYBL2, SNRPB, CXCL12, IGL, KLK5, CCNB2, S100A8, SUV39H1, NDC80, KIF14,
CENPU, HELLS, SPTBN1, CKS1B, HPRT1, AURKA, MECOM, PDLIM3, MAD2L1, TACC3, NUSAP1, ASPM, MCM10, S100A2, SCGB2A1, TUSC3, KIF18B, BPHL, TUBG1, ECT2, H2BC8, ASF1B, PAX5, TRIP13, NCAPG,
PTGDS, CKS2, LMNB2, THY1, SLC2A4RG, MYBL1, POLE2, FEN1, SMYD2, MIS18A, DSCC1, CCNA2, CDC25A, PAICS, GTSE1, TMSB15A, HMGB2, SPARC, SORL1, DCK, FANCI, DLGAP5, MTHFD1, MKI67, PARP2,
HOXC6, TGFBI, C6orf62, SEPHS1, TPX2, RANBP1, RAD51AP1, BCHE, HJURP, PDE2A, CSE1L, TACSTD2, TARBP1, UBE2C, USP1, YKT6, EZH2, MCM2, GINS2, PCK1, FKBP11, RFC3, CDKN2C, POLD1, RFC2,
CDT1, ZWINT, FHL1, EFEMP1, TTK, FSTL1, CENPF, SRM, LSM2, LTF, CCNF, KIF11, NETO2, SDC2, TK1, BRCA1, MCM6, NOL11, ESPL1, MMP9, TCL1A, AUTS2, IGHM, TCF4, FSCN1,
TYMS, PLAU, NRGN, RRM2, ASRGL1, CDC20, CDKN3, MYBPC1
